Organism: Homo sapiens
Source: ChEA3 benchmark signatures
Content: genes that go up after a single transcription factor is knocked out, knocked down or overexpressed (GEO study)

Genes (218):
ABCA1, ADAMTS20, ADCY10P1, ADCYAP1R1, AGMO, ALYREF, AMN1, ANKRD12, ANKRD36, ANKS6, APOOL, ARAP3, ARID4B, ATP13A3, ATP7A, ATRX, B4GALT6, BHLHE40, BHLHE41, BNIP3, BTBD8, CALB1, CCDC126, CCDC169, CCL2,
CCL26, CCND1, CCS, CENPE, CEP112, CEP135, CLDN16, COA1, COX6C, CR1L, CRABP2, CYP2C18, DCAF10, DDIT4, DNAH11, DNALI1, DPPA3, DPPA3P2, DPYSL5, DUSP10, EFNA3, ELAPOR1, ELOVL4, EMP3, FAM120C,
FAM135A, FAM171A2, FAM230A, FAM230C, G2E3, GABRE, GAGE1, GAGE12C, GCLM, GET4, GLRA4, GNG3, GOLGA4, GOLT1B, GPR50, GREB1L, GSTM3, H2AC4, HILPDA, HNRNPA2B1, IFI30, IFITM1, IL17RD, IL6ST, ITGA5,
ITGB8, JADE1, JUN, KBTBD7, KLHDC8B, KLHL24, KRR1, LMLN, LOX, LPAR3, LPGAT1, LRFN5, LRP4, LRRC39, LYSMD3, MALAT1, MAPRE3, MARCHF8, MATCAP2, MB21D2, MBNL3, MFAP3L, MFSD2A, MIGA1, MIR15A,
MIR570HG, MPP1, NBPF1, NBPF12, NBPF14, NBPF15, NBPF19, NBPF20, NBPF8, NBPF9, NCBP2, NGDN, NRN1, NSMCE1, OC90, OLFM2, OR2L8, OR5P2, OR5P3, OTUD7B, P3H2, P4HA2, PAK3, PFKFB3, PFKFB4,
PIGX, PIK3AP1, PIWIL1, PKIA, PLIN2, PLLP, PM20D2, PMFBP1, PROCR, PRORSD1P, PSMB6, PSME2, PTCH2, RAB29, RBAK, RHOF, RIT1, RLF, RND1, RNF122, RNF216, RNU5D-1, RPS13, RSPH10B, SCP2,
SELENOM, SEMA4A, SEMA5A, SERINC5, SERPINE1, SGK3, SH3BGRL, SLC1A3, SLC37A3, SLC4A5, SLC5A9, SLC61A1, SLC6A6, SLC7A5P1, SMG1P3, SND1-IT1, SNORA10, SNORA14A, SNORA20, SNORA29, SNORA38B, SNORA69, SNORD104, SNORD115-19, SNORD115-20,
SNORD115-22, SNORD115-26, SNORD115-38, SNORD115-39, SNORD115-43, SNORD115-9, SNORD21, SNORD36B, SNORD45B, SNORD45C, SNORD54, SNORD59B, SNORD61, SNORD73A, SNX10, SOHLH2, SPINK1, SQSTM1, ST3GAL3, STMN2, SUN1, SYNGR3, TAFA4, TAS2R31, TCAF1,
TCL1B, TMEM106C, TMEM126A, TMEM255A, TMPRSS11E, TMSB4X, TMSB4XP6, TRIM60, VTRNA1-1, WASF3, WWC3, ZBTB41, ZNF267, ZNF292, ZNF33A, ZNF721, ZP3, ZYG11A

Experiment: TET3 DEPLETION HUMAN GSE51901 CREEDSID GENE 2989 UP
